Organism: Mus musculus
Source: Enrichr library TF Perturbations Followed by Expression
Set type: genes differentially expressed after knockdown, knockout, mutation or overexpression of the named gene
Resource: http://www.ncbi.nlm.nih.gov/geo/

Up-regulated or higher (255):
Gabarap, Pgam2, Ilkap, Hes6, mt-Nd4, Mgarp, Dynlt3, Ppp6c, Ndufc1, Sdhc, Tmed9, Serinc1, Rnasek, Hadhb, Fhl1, Pdlim3, Atxn2, Ppp1r3c, Myh8, Cyria, Des, Tmem109, Crym, Sccpdh, MT-CYB,
Pfn2, Tnnc2, Tnnt1, Bscl2, Igf2, Rpl41, Cdv3, Gpc1, Timm17a, Psmc3, Mdh2, Pfkm, Hsph1, Psmb7, mt-Atp6, Cox7a1, Usp20, Cox6c, Hspb1, Sspn, Cdk5r1, B2m, Actr1a, Olfml2b, Pgk1,
Ubxn1, Atp2a1, Mylpf, H2bc4, Uqcrc1, Rgma, Jmjd6, Cpe, Cyc1, Pygo2, Itm2a, Bltp3b, Psmb2, Ryr1, Morf4l1, S100a11, Fars2, Irx3, Armcx1, Dner, Prnp, P4hb, Ube3b, Psmc5, Eno1,
Sec13, Ubb, Hspb6, Uqcrh, Tax1bp1, Ivns1abp, Polr2k, Ky, Gpx4, Slc25a5, Cox4i1, Tmem119, Rplp1, Grina, Psap, Rasl11b, Ass1, Uqcr11, Tmem176b, Nmt1, Nfe2l1, Fth1, Nelfcd, Tnni2, Irgm1,
Gadd45a, Myom1, Chrna1, Fam162a, Syap1, C2cd2l, Ndufa10, Ampd1, Ckm, Pacs2, Hspa9, Igfbp2, mt-Co2, Actn3, Acta2, Atp1a1, Actn2, Ctsb, Surf4, H2bc11, Atp5mf, Phlda1, Cdh15, Ndufv3, Neu1,
Hspa8, Tceal5, Cox19, Atp5mc3, Tmem64, Ckmt2, Atp6v1e1, Med30, Ppme1, Cct8, Purb, Sypl1, Aldh2, Actc1, Wdr1, Pomp, Mgp, Tnnc1, Acta1, H19, Hspb8, Adgra3, Rps27l, Ik, Tubb2b,
Tmsb10, Cdkn1c, Atp2a2, Ephx1, Ubap2, Ndufa13, Nrbp2, Pip4k2a, Tnnt3, Myom3, Slc35b1, Atp6v1b2, C1qtnf3, Snx18, Ptgis, Retreg1, Sod2, Vgll2, Usp28, Eif4a1, Chrng, Lypla2, Wsb1, Psmd4, Armcx2,
Shisa2, Tubb6, Suclg1, Atp6v0d1, Rabgef1, Anxa1, Atp6v0e, Ndufa8, Prdx1, Tubb4b, Got2, Riok3, Uaca, Gpx3, Lamp1, Tpi1, Myf6, Palmd, Hpgd, Mfn2, Atp6ap1, Myl1, Ppp1r27, Stbd1, Ldha,
Klhl21, Cryab, Cdkn1a, Ier3, Coxfa4, H1f2, Psmb6, Mknk2, Emc4, Erp29, Cavin2, Tap2, Lpar4, Slc25a3, Anxa3, Pgm2, Btbd1, Ccdc47, Inppl1, Tfrc, Cst3, Chchd10, Ybx1, Ppia, Myl4,
Eno3, Atp5f1c, Vdac2, Gja5, Pdia3, Sod1, Cited2, Tpm2, Myom2, Alas1, Vdac3, Senp2, Fabp3, Pde4dip, Psma4, Csrp1, Pdha1, Lrrn1, Cavin4, Kctd10, Pgp, Cxcl1, Ube2o, Fxyd6, Ssx2ip,
Park7, Prkaca, Myh1, Anxa6, Ccng1

Down-regulated or lower (294):
Actn1, Adora1, Agrn, Aif1l, Aimp1, Aip, Alad, Alyref, Ankrd1, Antkmt, Aprt, Arl6ip1, Asb2, Asns, Atf4, Atf5, Atp5f1d, Atp5if1, Axl, Bag1, Bgn, Bok, Bst2, Btf3, Capns1,
Casq2, Ccl7, Ccnd1, Ccnd2, Cd63, Cd82, Cdk5rap3, Cdt1, Cenpa, Cers2, Cetn3, Chac1, Chchd1, Coa3, Col18a1, Cops9, Crip2, Csde1, Csrp3, Cstb, Ctnna1, Cyb5b, Ddx24, Degs1, Dhrs7c,
Dnttip1, Dusp3, Eef1a1, Eef1g, Eef2, Ehd4, Ei24, Eif1, Eif2ak2, Eif2s2, Eif3d, Eif3f, Eif3g, Eif4ebp1, Eif4h, Elob, Emc6, Emp1, Emp3, Enc1, Errfi1, Etf1, F2r, Farsb, Fbxo6,
Fgf21, Fkbp1a, Fkbp4, Fnbp1l, Fst, G3bp1, Gadd45g, Gal, Gamt, Gbp3, Gins4, H2ac12, H2ac13, H2ac15, H2ac20, H2ac7, H2az1, H3f3b, H4c1, Hacd3, Hat1, Hdgf, Hibadh, Higd2a, Hmga1,
Hmgn1, Hrc, Hsd17b10, Ier3ip1, Ifi27, Ifit3, Ifitm1, Ifitm2, Ifitm3, Imp3, Igfbp5, Isg15, Jagn1, Klhl40, Klhl41, Krtcap2, Lbh, Lgals3, Lgals3bp, Lgmn, Lsm14a, Lsm4, Maf1, Map4k4, Mapre1,
Marcks, Mb, Mrpl23, Mrpl27, Mrpl50, Mrps17, Mrps30, Mrps33, Mrps34, Mrps6, Mtch1, Mthfd2, Mustn1, Mx2, Ndufa1, Ndufa6, Ndufa7, Ndufab1, Ndufs6, Ndufs7, Nme1, Nop58, Nrep, Nsmce1, Nudc,
Nupr1, Odc1, Pcgf5, Pdap1, Pdgfa, Pdlim1, Pdlim4, Pdpn, Pfdn5, Pgs1, Phf5a, Phlda3, Plgrkt, Plpp3, Polr2g, Pon2, Popdc3, Ppib, Ppp1ca, Ppp1r18, Ppp2ca, Ppp2cb, Prkacb, Prkg2, Prr13,
Psat1, Psmb4, Pttg1ip, Pvalb, Pwwp3a, Rab28, Rab2a, Rabac1, Ranbp1, Rasa1, Reep1, Reep5, Rpa1, Rpl10a, Rpl12, Rpl18, Rpl19, Rpl22, Rpl23, Rpl24, Rpl26, Rpl27, Rpl27a, Rpl28, Rpl3,
Rpl31, Rpl32, Rpl34, Rpl35, Rpl36al, Rpl36a, Rpl37, Rpl39, Rpl9, Rplp2, Rps10, Rps11, Rps12, Rps13, Rps14, Rps15, Rps16, Rps19, Rps2, Rps21, Rps25, Rps26, Rps29, Rps3, Rps4x, Rps5,
Rps7, Rps8, Rps9, Rsad2, Rsl1d1, Rtn2, S100a10, Sae1, Samd9l, Sap30, Sbds, Scin, Sct, Scx, Sec11a, Selenos, Septin11, Serpinf1, Spp1, Sh3bgrl3, Shisa5, Siva1, Snrpd1, Snrpd2, Snrpd3,
Snx17, Srsf2, Ssr3, Sumo2, Svbp, Tagln2, Taldo1, Tcap, Thap11, Timp1, Tmed10, Tmem11, Tmem126a, Tmem147, Tmem160, Tmem184b, Tmem234, Tmem256, Tmsb4x, Tnni1, Tpm4, Tpst2, Trim8, Tsen34, Tspo,
Tuba1b, Uba7, Ube2l3, Uba52, Uqcc2, Use1, Usp18, Utp11, Vamp3, Vim, Wsb2, Xbp1, Ywhab, Zc2hc1a, Zcrb1, Zfyve21, Zwint, Zyx

Set: GATA4 KO MOUSE GSE66016 CREEDSID GENE 2656
Study: GSE66016
